Gene list: Tecs Loss-Of-Function Gain-Of-Function Mutants GSE100314 2
Species: Mus musculus
Database: Enrichr library RNAseq Automatic GEO Signatures Mouse
Study: GSE100314
Set type: genes differentially expressed between conditions of a GEO RNA-seq study

Up-regulated or higher (250):
RP23-179K7.3, Gm5796, Rpl15-ps2, Prkar2b, Gm42927, Tma7-ps, Gm4322, Taf10, Tdg-ps, Gm5292, Snhg11, Wwc1, Rpl3-ps1, Gm3375, Gm6311, Art4, Gm3558, Map4, Dhrs3, Rab15, Gm6916, Bhlhe41, Gstcd, Gm7125, Gm6594,
Upf2, Pkp1, Ccdc62, Baz1b, Ckap4, Gm10406, Rps7-ps3, Gemin6, Dipk1a, Ppp1cc, Cd63, Glo1-ps, Gstm2, Gm10709, Vdac3, Plekha3, Cdk2ap1, Eno1b, Rps3a2, Dnase1l3, Gsta2, Pola2, Vps29, Gm8199, Myh9,
Ebna1bp2, Lamtor3l, App, Atp6-ps, Gpalpp1, Ckmt1, Alad, Snf8, Kazald1, Bola1, Skint8, Hspb2, Gstt3, Hnrnpa3, Gm8420, Cyba, Gm16867, Gm20768, Heyl, Gm29666, Timm22, Aldh1a3, Zan, Krt5, Gm17132,
Gm8108, GM13225, Gm12222, Lztr1, Duox1, Ybx3, Macroh2a1, Thbd, Atp6v0c-ps2, Sox9, Zfp993, Gm4742, Rpl15-ps6, Gas1, Smc3, Sec11c, Rps13-ps1, RP23-74O12.8, Upf3b, Gm7887, Rtraf-ps, Bmp2k, Atp6v0e2, Rtn4, Art3,
Gm8797, Gm8210, Gm10409, Gm3164, Gm9958, Noa1, Gm9625, Gdf11, Gm7993, Gm3629, Fam98a, Gm13841, Gm5874, Hsp90b1, Tfap2c, Gm13237, Gm15195, D17H6S53E, Ptp4a2, Gm3411, Psmc2, Gm15459, Hdac1-ps, Hsp90ab1, Capza1-ps1,
Nucleolin, Rnps1-ps, Myo10, Hspa1a, Nucb2, Gm13456, Dnajb14, Nck2, Adam10, RP23-74O12.6, Mid1, Gm6969, Usp34, Dnajb1, Churc1, Ccl19-ps1, Pomp, Unc13d, Gm5575, Zfp367, Mthfsl, Gm2974, Gm15610, Raver2, Notch1,
Gga3, BC002163, Mt1, Ndufa12-ps, H2-T23, Ccdc80, Psme2, Hmga1b, Gm10182, Armc10, Gm8494, Dpysl3, Dhdh, Defb30, Gm28438, Abhd2, Kctd3, Adm, Zfp534, Tmod1, Mrpl48-ps, Rps2-ps10, Gm8730, Sat1, Shisa2,
Gm6123, Fgd4, Irak1, Klhl42, Hspa1b, Ywhaq-ps1, Gm10036, Gm4587, Gm6166, Dsp, Kpna2rt, Ubash3b, Gm12245, Bicra, Rpl23a, Llgl2, Stt3b, Gstm1, Rps3a3, Slc16a11, Ube2z, Nrarp, Cstb, Cpox, RP23-389K5.5,
Pramel4, Gm11942, Prkn, Sema4b, Tmprss13, Fyb2, Trim6, B4galt1, Lamtor2, Ptpn3, Rps2-ps6, Tsku, Slc2a3, Fry, Anp32a, H2aj, Gm3373, Pde4dip, Ier5, Gm9260, Rpl34-ps1, Polr2e, Cdk11b, Mindy2, Gm11868,
Hsph1, 4933415A04Rik, Selplg, Rep15, Lbh, Tbcb, H2-T7, Tdg-ps2, Oard1, Sh3tc2, Tjp2, Gm8206, Psme2b, Parm1, Eif3a, Abcb10, Fbl, Ppip5k1, Saa3, Fhit, Pnisr, Gm266, Uchl5, Rps15a-ps8, Gm5869

Down-regulated or lower (250):
Prune2, Hint1, St3gal4, Mgp, Vps37c, Gpha2, Gfra1, Gm28661, Fosb, E2f2, Gm14326, Ppp4c, Zc3h8, Mindy4, Ppp4r1, Umodl1, Azin1, Snx14, Trpc4, Loxl3, Kbtbd2, Casq1, Mast4, Slc4a9, Gm2004,
Acly, Dynlt1b, Ror2, Txn2, Cyp26b1, Rab33a, Plekhg5, Penk, Enkur, Htatip2, Diablo, Ctxn3, Bud23, Pex11b, Popdc1, Tor1aip2, Dvl3, Phka1, Angptl2, Dusp14, Rab40b, Ctps2, Zfp866, Tspyl4, Adra2b,
Sema3c, Dact3, Shroom4, Fgf18, Rgs7bp, Pknox1, Dnajb9, Morn4, Jag2, Tent5a, Slc25a5, Gstz1, Zfp119a, Rasl11b, Arhgef11, Pon3, Ift70b, Myo7a, Ap1m2, Rassf1, RP23-328F3.4, Col9a1, Lrrc73, Hspa12a, Gle1,
Zfp655, Sparc, Aprt, Mb, Mfap2, Lpin1, Wnt6, Ajuba, Eno4, Edn3, Rpl15-ps3, Cry2, Gm11110, Ptger4, Sult2b1, Rmdn2, Pex19, Klhl32, Pemt, Xrcc5, Adck5, Fhl1, Ankrd44, Grina, Abcd4,
4930550C14Rik, Zfp963, Npas3, Fbxl15, Tmem108, Ankmy1, Crebrf, Brinp1, Pafah1b2, Psmb5, Ptar1, Pgam2, Bnc1, Lancl1, Vpreb1a, Btg2, Klf2, 2210408I21Rik, Gm18190, Serpinb5, Tro, Ddb2, Maf1, Begain, B4galt2,
Serpinf1, Ndrg4, Shld2, Padi1, Dusp6, Dolk, Fkbp10, Rab4b, Fat3, Fgf12, Zfp938, Efemp1, Steap3, Exo5, Hes6, Plxnd1, Hbegf, Itgb2, Arhgap20, F3, Crppa, Bcap29, Ramp2, Zfp182, Cyb561a3,
Wdr25, Klhl10, Spock1, Gmds, Lmcd1, Cstf1, Stub1, Chn1, Sv2a, Napa, Arhgef33, Gm14322, Ctnna2, Fosl1, Bambi, Tbck, Exd2, Cd164, Rplp0, Sgk3, Lypd6b, Bhlhb9, Ripor1, Vps41, Gpm6b,
Lgmn, Cyb5d1, Sft2d3, Nampt, Poldip3, Pknox2, Lmo3, Inpp5k, Crbn, Nipa2, Rab11b, Stk26, Tiprl, Diras2, Syngr4, Zfp788, Zyx, Mypop, Ppp3cc, Snx24, Cmtm3, Capza1, Fhl2, Sass6, Tenm3,
Slc9a9, Limd2, Tob1, 9330159F19Rik, Cdh11, Mdga1, Dusp11, Zfp707, Amigo1, Gnpda1, Gm12924, Lekr1, Gpr137c, Mok, Errfi1, mt-Nd3, Adamts6, Ywhaz, Tmed1, Ttc7b, Tgfb3, Kif21b, Ppp1r16b, Zbtb43, Dynlt5,
Nme5, Pip5kl1, Alg8, Usp2, Ddx5, Ahi1, Ldlrad4, Alpk1, Pnpla8, Gnai1, Ap1m1, Cldn1, Hpgd, Gpr160, Bnip3, Myadm, Casz1, Gas2, Gcat, Fam53b, Pla2g4c, Fsd1, St8sia2, Scpep1, Ino80c
